Gene set: CPC004 MCF7 6H-geldanamycin-10.0
Species: Homo sapiens
Database: Enrichr library LINCS L1000 Chem Pert
Set type: genes differentially expressed after treatment with a drug or compound
Resource: https://clue.io/

Up-regulated or higher (50):
- KRT31 (keratin 31)
- EDA (ectodysplasin A)
- GGA2 (golgi associated, gamma adaptin ear containing, ARF binding protein 2)
- GAPDH (glyceraldehyde-3-phosphate dehydrogenase)
- RITA1 (RBPJ interacting and tubulin associated 1)
- NPAS1 (neuronal PAS domain protein 1)
- FASTKD1 (FASTK mitochondrial RNA regulator 1)
- B9D2 (B9 domain containing 2)
- PLS1 (plastin 1)
- IGHM (immunoglobulin heavy constant mu)
- TMEM258 (transmembrane protein 258)
- NAXD (NAD(P)HX dehydratase)
- TPM1 (tropomyosin 1)
- BRCA2 (BRCA2 DNA repair associated)
- ABCE1 (ATP binding cassette subfamily E member 1)
- APOC4 (apolipoprotein C4)
- SSBP2 (single stranded DNA binding protein 2)
- RETSAT (retinol saturase)
- CBLL1 (Cbl proto-oncogene like 1)
- PREPL (prolyl endopeptidase like)
- ATP11B (ATPase phospholipid transporting 11B (putative))
- BSPRY (B-box and SPRY domain containing)
- GRM4 (glutamate metabotropic receptor 4)
- STIMATE (STIM activating enhancer)
- KLHL21 (kelch like family member 21)
- GATA3 (GATA binding protein 3)
- AMZ2 (archaelysin family metallopeptidase 2)
- EPN2 (epsin 2)
- ADH5 (alcohol dehydrogenase 5 (class III), chi polypeptide)
- DCLRE1C (DNA cross-link repair 1C)
- NR0B1 (nuclear receptor subfamily 0 group B member 1)
- PKP3 (plakophilin 3)
- ANKRD36BP2 (ankyrin repeat domain 36B pseudogene 2)
- C5 (complement C5)
- PTK2B (protein tyrosine kinase 2 beta)
- AMT (aminomethyltransferase)
- PRKAG2 (protein kinase AMP-activated non-catalytic subunit gamma 2)
- ASGR2 (asialoglycoprotein receptor 2)
- EPOR (erythropoietin receptor)
- CCL25 (C-C motif chemokine ligand 25)
- ZC3H7B (zinc finger CCCH-type containing 7B)
- NKAPD1 (NKAP domain containing 1)
- DSG2 (desmoglein 2)
- MELK (maternal embryonic leucine zipper kinase)
- VCAM1 (vascular cell adhesion molecule 1)
- ASRGL1 (asparaginase and isoaspartyl peptidase 1)
- ATP5PF (ATP synthase peripheral stalk subunit F6)
- HSP90B1 (heat shock protein 90 beta family member 1)
- MBNL2 (muscleblind like splicing regulator 2)
- ZNF586 (zinc finger protein 586)

Down-regulated or lower (29):
HIP1R, CASP1, SMNDC1, ICAM1, GPX1, IGF2R, ALOX5AP, CFLAR, DTNA, TMCO1, ECEL1, KNOP1, NOSIP, ZNF839, AGPAT2, ATP6V1D, B3GNT1, CXCR5, DPY19L2P2, HNRNPDL, TRIM38, ST7, ARID5B, ATP2B2, ZNF862,
CEP85, CCHCR1, HAVCR1, IL27RA
